Gene set: testosterone_mouse_brain striatum_GSE49986_ligand:284
Species: Mus musculus
Database: Enrichr library Ligand Perturbations from GEO
Study: GSE49986
Set type: genes differentially expressed after treatment with a ligand
Resource: http://www.ncbi.nlm.nih.gov/geo/

Up-regulated or higher (286):
Meaf6 Tlcd1 Rsrc2 Acd Ahi1 Slc4a2 Ninl Smarce1 Dync1li2 Ints12 Npepl1 Aimp1 Zc3h13 Ptbp1 Smdt1 Stk39 Upf2 Exosc1 Zfhx3 Vma22 Rnf113a2 Rnaset2b Agt Anapc13 Atp6ap2
Spry3 Svbp Apod Pik3ip1 Syt6 Ptgr3 Ncapd3 Bach1 Ppm1k Dnajb13 Sox18 Pcgf1 Hnrnpa2b1 Atox1 Samd4 AW551984 Foxred2 Hnrnph3 Esrrb Fcho2 Atosa Rnf44 Shq1 Anapc7 Prelid1
Rbp1 Hmgcs2 Pdia5 Msx1 Cdkn1c Tbcel Mrm3 Sostdc1 Khdrbs2 Rpp25l Ccno Arc Cfap52 Myh10 Mia Otx2 Kbtbd6 Guk1 Mdh1b Ncoa1 Krt8 Fxyd7 Mns1 Apoc1 Fancd2
Kcne2 Zfp811 Tead2 Mzt1 Arhgap12 Bcas1 Mrpl53 Hspb6 Nme5 Hspbp1 Elfn1 Polr1g Arl6 Ooep Bahcc1 Scg2 Ccs Fbrsl1 Dnali1 Odad1 Atp5mg Fbxo25 Snrpg Rtl8c Chrac1
Defb11 Acvr2b Rdm1 Pank3 Tmtc2 Tsnaxip1 Trp53 Rictor Calml4 Rpl7a Rsph1 Zfas1 Rfx4 Snapc3 Mdk Flrt2 Hibadh Cmtm8 Dynlrb2 Foxo1 Eif3c Egr2 Hdc Pdlim7 Rnu6
Gpc3 Erich5 Wfdc2 Pacrg Tac1 Scrg1 Dgkk Vegfb Clic6 Rsf1 Slc6a9 Lgals3 Fabp7 Arglu1 Zmynd10 Zfp641 Snapc2 Usp54 Klf5 Ehbp1l1 Pfdn2 Tekt1 Gstm1 Rpa3 Tppp3
Acadm Emcn Zfhx2 Cep131 Gpr6 Plagl2 Ccdc181 Rpp25 Tbc1d16 Zfp37 Acrbp Dnai4 Sqstm1 Apc Junb Gm10052 Ca14 Rsph9 Gm5643 Cc2d1a Lsm8 Vat1l Rps19bp1 H2ac22 Ptprt
Nedd1 Fam216b L3mbtl3 Rnf208 Gbx2 Cbln4 Col4a5 Ndufs7 Neu1 Ube2e1 Syf2 1700088E04Rik Cd59a Nkx2-1 Med31 Mvb12a Rasgrf1 Mcee Riiad1 Zxda Med25 Top2a Lrif1 Zcchc12 Mrpl34
Sox2 Tiam1 Agap1 Rapgef5 Psmd4 Zmynd8 Sema4a Id4 Plin5 Rrp15 Aqp1 Vat1 Mrto4 Clu Tnks Cab39l Unc13c Plekhg2 Fbln2 Emb Zmiz1 Tenm4 Tcf7l2 Prr18 Msantd4
Trpm3 Smim11 Fgd2 Antkmt Lhx8 Clmb Cdca7 Iqcb1 Cfap299 Enpp2 Alyref Ddx18 Cimap1b Cimip2c Hsf1 Dnai1 Ecrg4 Lrrc74b Rad9a Ttr Zfp715 Sulf1 BC048546 Sparc Gpr151
Mrpl9 Insyn2b Elavl3 Ctnnal1 Ccdc184 Ndufa10 Tmem38b Shd Sult1a1 Atp6v1g1 Mt1 Rpl24 Eif2b2 Zfp362 Xist Scx Gltp Pafah1b3 Mrpl14 Ccdc126 Cyp4f15 Dnaaf1 Erdr1x Golga4 Slc13a4
Ube2e3 Vgll4 Mrpl11 Dnajc7 Mix23 Igfbp2 Afap1 Tubg1 Nnat Med4 Plekhb1

Down-regulated or lower (314):
Vxn, Armh4, Abca3, Abi2, Acvr1, Adam19, Adcy2, Adgrl1, Adora1, Adra2a, Ahsp, AI314180, Aig1, Alas2, Amph, Ankrd46, Aqp4, Arf3, Arg2, Arhgap29, Arih2, Arl8a, Asb2, Atp2a2, Atp2b1,
Atp2b2, Atp2c1, Atp6v1a, Atxn1, Avpr1a, BC023829, Bcl2l13, Bdnf, Bend6, Bop1, Brinp1, Bzw1, Cadps, Cadps2, Calb2, Camkk2, Camkv, Cav1, Cck, Ccl21a, Ccl21b, CCL21C, Ccm2, Cct4, Cd47,
Cdc16, Cdk14, Cds1, Cenpb, Chchd7, Chl1, Chmp3, Chrm3, Chst1, Chst10, Chst2, Chst8, Clcn3, Cldn11, Coch, Coro1c, Cort, Cox6c, Cpne4, Cpne9, Crhbp, Crym, Ctnnb1, Cx3cr1, Cyp7b1,
Cyria, Dclk1, Dcn, Dcun1d2, Dcun1d5, Dgkg, Diras2, Dkk3, Dlg2, Dmrta2, Dner, Dtx4, Dynlt3, Epop, Entr1, Epha5, Ergic1, Evl, Exosc4, Ext1, Faah, Fam131a, Fam131b, Fam171a1, Fam171b,
Fam76a, Fezf2, Fgf13, Foxg1, Frat2, Fut8, Gdf10, Ghitm, Glyr1, Gnaq, Gnb2, Gng4, Gns, Gpnmb, Gpr12, Gpr158, Gpr22, Grp, Gtf3c3, Gtpbp3, Hbb-bt, Hcfc1, Hs6st1, Hsd11b1, Hsd17b12,
Hspe1, Id3, Inf2, Inhba, Itpk1, Itpr1, Jph2, Jph4, Kcnj4, Kcnma1, Kdm4a, Kif3c, Klf9, Krt12, Laptm4a, Large1, Lingo1, Lpl, Lrfn4, Lrrc41, Lsm14b, Lynx1, Lypd6, Lysmd2, Lyz1,
Lztr1, Mapk8, Marchf1, Me1, Meis2, Mgp, Mterf3, N28178, Naa25, Nalf1, Nars1, Nbl1, Nckap1, Ncor1, Ndfip2, Ndnf, Ndrg1, Ndst1, Necab1, Neo1, Neurod2, Nfib, Nfix, Nhlrc1, Nmd3,
Nnmt, Npy2r, Nr1d2, Nr2f1, Nr4a2, Nrgn, Nrip3, Nrn1, Nrp1, Ntm, Ntsr1, Nudcd3, Olfml2b, Omg, Pcdha7, Pcdhac2, Pde1a, Pdgfa, Pdgfra, Pdk3, Pdzrn3, Pfn4, Picalm, Pigt, Pik3r1,
Pip4k2b, Pitpnb, Plppr5, Pls3, Ppm1e, Ppm1l, Ppp1r14c, Ppp3ca, Pradc1, Prcc, Prkcg, Prmt8, Prps1, Prss35, Ptgds, Ptk2b, Ptk7, Ptpn18, Ptpn5, Ptpra, Qtman, Ranbp3l, Rapgefl1, Rassf3, Rbfox1,
Reln, Rerg, Retreg2, Rgs4, Rgs7, Rhou, Ripk4, Rrp12, Ryr3, S100a10, Satb1, Scamp5, Scn4b, Sdf4, Sel1l, Sel1l3, Sema7a, Senp3, Serpinf1, Serping1, Sertad4, Sertm1, Sgpp2, Siah2, Sidt1,
Sla, Slc17a6, Slc17a7, Slc1a1, Slc1a2, Slc25a25, Slc26a4, Slc2a13, Slc2a6, Slc35e4, Slc39a6, Slc4a1, Slc6a13, Slc8a2, Slco2b1, Snora65, Snrnp200, Snx10, Soat1, Spcs2, Sphk1, Spock1, Spock3, Ssx2ip, St8sia5,
Sun2, Sv2b, Syne1, Sytl2, Tafa1, Tatdn2, Tbc1d19, Tbr1, Tcf4, Tex261, Tfrc, Tgfb2, Tk2, Tkfc, Tmed2, Tmem121b, Tmem178, Tmem184c, Tmod1, Tnc, Tpgs2, Tpp2, Trak1, Trps1, Tspan2,
Txlng, Txnip, Uchl3, Ufsp1, Unc5c, Usp20, Vps26b, Wdr17, Wnt7b, Zbtb18, Zbtb22, Zeb2, Zfpm2, Znrf2
